anisomycin-2658
Homo sapiens, Harmonizome dataset CMAP Signatures of Differentially Expressed Genes for Small Molecules

Set type: small molecule perturbation
Association: gene-small molecule associations by differential expression of gene following small molecule perturbation
Measurement: gene expression by microarray

Increased expression (99):
H2BC21, SAMD4A, ZFP36, H1-3, BLZF1, H2BC11, PPP1R15A, KLF6, PLAU, ITGAM, RELB, LIF, IL6, ZNF764, BIRC3, H3C10, SLC19A2, TUFT1, IRF1, YRDC, DHRS2, EPHA2, DUSP1, GEM, KLF10,
SOX9, INTS6, ICAM1, JUN, CYP1A1, IER2, OASL, SERTAD3, TNFRSF12A, MIR22HG, TNF, ID1, PPP4R3B, DLX2, CCN1, HBEGF, ARL14, TGFB2, JUNB, SLC30A1, NFAT5, BDKRB2, ATF3, H2BC4, DTNA,
PER1, EFNA1, KMO, BHLHE40, TEX14, H2AC11, DUSP4, IL6ST, PLA2G4C, EIF2AK3, AREG, KDM6B, H1-2, DUSP10, NR4A3, NR3C1, ZNF140, SEMA3B, FOXO1, HOXC13, SRCAP, SOX4, NFKBIE, ZNF571, MAFF,
VCPKMT, RND1, LINS1, TXNIP, H2AC6, NFKBIA, ZMYM5, CLDN1, CDKN2AIP, DDIT3, EGR1, ADM, TSC22D2, ID3, NEDD9, PPP4R3A, ZNF274, BCL3, H4C8, CYP1B1, LTB, RASSF1, TNFAIP3, TCIM

Decreased expression (99):
- ABCC5 (ATP binding cassette subfamily C member 5)
- ABCD3 (ATP binding cassette subfamily D member 3)
- ACSF2 (acyl-CoA synthetase family member 2)
- ADGRA3 (adhesion G protein-coupled receptor A3)
- AGBL5 (AGBL carboxypeptidase 5)
- AGPAT5 (1-acylglycerol-3-phosphate O-acyltransferase 5)
- ALKBH4 (alkB homolog 4, lysine demethylase)
- ANKRD36B (ankyrin repeat domain 36B)
- ANKZF1 (ankyrin repeat and zinc finger peptidyl tRNA hydrolase 1)
- ARB2A (ARB2 cotranscriptional regulator A)
- ARMC6 (armadillo repeat containing 6)
- ARMCX1 (armadillo repeat containing X-linked 1)
- ASB13 (ankyrin repeat and SOCS box containing 13)
- B3GNT1
- BAG3 (BAG cochaperone 3)
- BMP4 (bone morphogenetic protein 4)
- BRINP3 (BMP/retinoic acid inducible neural specific 3)
- C1orf216 (chromosome 1 open reading frame 216)
- CALCOCO1 (calcium binding and coiled-coil domain 1)
- CBR1 (carbonyl reductase 1)
- CBR3 (carbonyl reductase 3)
- CBX7 (chromobox 7)
- CCDC88C (coiled-coil and HOOK domain protein 88C)
- CCNG1 (cyclin G1)
- CEBPA (CCAAT enhancer binding protein alpha)
- CENPQ (centromere protein Q)
- COG4 (component of oligomeric golgi complex 4)
- CPOX (coproporphyrinogen oxidase)
- CROT (carnitine O-octanoyltransferase)
- DNMT3B (DNA methyltransferase 3 beta)
- DPYSL2 (dihydropyrimidinase like 2)
- DUSP13B (dual specificity phosphatase 13B)
- ECHDC3 (enoyl-CoA hydratase domain containing 3)
- ECI2 (enoyl-CoA delta isomerase 2)
- EGLN3 (egl-9 family hypoxia inducible factor 3)
- EHD3 (EH domain containing 3)
- EIF2AK2 (eukaryotic translation initiation factor 2 alpha kinase 2)
- ERCC6L (ERCC excision repair 6 like DNA helicase)
- FBXO31 (F-box protein 31)
- FRAT2 (FRAT regulator of Wnt signaling pathway 2)
- FZD2 (frizzled class receptor 2)
- GCHFR (GTP cyclohydrolase I feedback regulator)
- GET1 (guided entry of tail-anchored proteins factor 1)
- GPR19 (G protein-coupled receptor 19)
- HGSNAT (heparan-alpha-glucosaminide N-acetyltransferase)
- HSPA1A (heat shock protein family A (Hsp70) member 1A)
- HSPA2 (heat shock protein family A (Hsp70) member 2)
- HSPA8 (heat shock protein family A (Hsp70) member 8)
- IGSF3 (immunoglobulin superfamily member 3)
- INO80D (INO80 complex subunit D)
- KCNS3 (potassium voltage-gated channel modifier subfamily S member 3)
- KLF11 (KLF transcription factor 11)
- LOC730101 (uncharacterized LOC730101)
- LPCAT1 (lysophosphatidylcholine acyltransferase 1)
- LRP3 (LDL receptor related protein 3)
- LRRC20 (leucine rich repeat containing 20)
- MAGEH1 (MAGE family member H1)
- MAP6D1 (MAP6 domain containing 1)
- MBOAT2 (membrane bound glycerophospholipid O-acyltransferase 2)
- MCM3AP-AS1 (MCM3AP antisense RNA 1)
- MEGF9 (multiple EGF like domains 9)
- MTARC1 (mitochondrial amidoxime reducing component 1)
- MUM1
- MXD3 (MAX dimerization protein 3)
- MXI1 (MAX interactor 1, dimerization protein)
- NALF2 (NALCN channel auxiliary factor 2)
- NDE1 (nudE neurodevelopment protein 1)
- NKX3-2 (NK3 homeobox 2)
- NPM3 (nucleophosmin/nucleoplasmin 3)
- OTUD3 (OTU deubiquitinase 3)
- P2RY6 (pyrimidinergic receptor P2Y6)
- PCNA (proliferating cell nuclear antigen)
- PCYOX1 (prenylcysteine oxidase 1)
- PHC1 (polyhomeotic homolog 1)
- PLEKHB1 (pleckstrin homology domain containing B1)
- PRR15L (proline rich 15 like)
- RAC3 (Rac family small GTPase 3)
- RBM38 (RNA binding motif protein 38)
- RIN2 (Ras and Rab interactor 2)
- RPS6KA4 (ribosomal protein S6 kinase A4)
- SACS (sacsin molecular chaperone)
- SALL2 (spalt like transcription factor 2)
- SIAH2 (siah E3 ubiquitin protein ligase 2)
- SLC17A5 (solute carrier family 17 member 5)
- SLC25A40 (solute carrier family 25 member 40)
- SLC27A5 (solute carrier family 27 member 5)
- SMCO4 (single-pass membrane protein with coiled-coil domains 4)
- SNHG3 (small nucleolar RNA host gene 3)
- SNORA21 (small nucleolar RNA, H/ACA box 21)
- SOX3 (SRY-box transcription factor 3)
- SYT17 (synaptotagmin 17)
- TCFL5 (transcription factor like 5)
- THAP11 (THAP domain containing 11)
- TM7SF3 (transmembrane 7 superfamily member 3)
- UBAC1 (UBA domain containing 1)
- UNC119 (unc-119 lipid binding chaperone)
- USP5 (ubiquitin specific peptidase 5)
- VASH1 (vasohibin 1)
- ZMAT3 (zinc finger matrin-type 3)
